Set: NTRK3 knockdown 96h MCF7
Species: Homo sapiens
Database: Enrichr library L1000 Kinase and GPCR Perturbations
Set type: genes differentially expressed after knockdown, knockout, mutation or overexpression of the named gene
Resource: https://clue.io/

Up-regulated or higher (300):
RPL3, CNOT4, SMIM2, SPR, AVPR1A, ASB4, LPAL2, ACHE, RPL34, CYP4F12, CAV3, CYP2C9, CTF1, INO80D, SPHK2, MVK, PRKN, RAB40A, MPP2, ZNF136, SLC2A4, COL14A1, RORB, PPP4R2, SLC22A14,
RPS28, ULK4, EDA, PMFBP1, ADCY8, NPHS1, ESR2, GK2, SLC38A7, SSTR4, KLHL18, GPX5, RUBCN, BRF2, NPPC, EPCIP, MYCT1, DGCR2, NSUN7, VDAC1, RAN, AGTR2, PHF7, CYLC2, CSN1S1,
LDAH, POU3F3, TAAR5, KDM4B, NFRKB, VRK3, RPS6, CAPN10, AHCYL2, PPARA, CLCN6, RAB7A, ZNF79, XKR8, FRAS1, PFKFB4, OR7A10, WRNIP1, INE1, CASP10, DELEC1, ZNF214, PPP2R2B, UBQLN3, PCDHB17P,
KRT85, HTR3B, QTMAN, ALS2CL, PIAS1, ZNF460, MORC1, DNAJC16, SNX1, DDX28, GPR75, SLC24A2, HCN4, ACSBG2, GJA5, CDADC1, LUZP1, KAT6A, DDX24, ZNF224, RBMXL2, TMSB4Y, PDK3, MIA2, BZW2,
SF3B1, CSN2, PPP2R5E, GFRA3, ABHD4, DDO, EDDM3A, EML2, EDRF1, CHRND, DENND2A, TTC22, TSPY1, NCR2, SIGLEC8, BMPR2, SYNPO2L, BARX2, MCC, ABI3BP, LZTS1, SRRM1, BTG4, IL5RA, GJD2,
CNOT1, KLHL20, SLC20A2, AKAP8L, FBXL7, SAFB2, NEK1, HNF4A, RBM26, PVT1, KLHL22, OCRL, INPP4A, ADAM20, SFRP5, KRT32, EFR3B, PLCH1, SAA3P, KIR2DL1, G6PC2, RPL13A, CRTC1, ACTL7B, KCNE2,
CROCC, WDR59, PRDM5, DVL2, MROH9, PREPL, CCKAR, DTNB, RREB1, RCVRN, TP53AIP1, MAPK4, SCAND2P, DLG1, LATS1, CAB39L, CATSPERG, OSBPL7, EEF2, HHLA1, MYF5, BCORL1, IZUMO4, PRY, LINC00588,
SMCP, RUNX1T1, ST7, PCDH11X, ONECUT1, DRC11, HOXA2, CYP19A1, BCKDHB, ATP6V0A4, SPTBN5, GCNT4, TPT1, NAA60, TSBP1, MTRF1, ITGB1, SUGP1, MINAR1, INSL6, TRIM48, KANSL3, SPICE1, ZNF518A, CACNA1G,
TRPC7, RNF6, PCDHGA11, KCND1, CRISP1, RPS9, NSD3, ATP1B4, ZBTB40, RPS16, MAS1, IRF3, MUSK, PRKACG, PDE12, KLHL4, OR1F2P, RPL11, NTN3, WNT6, OPA3, EIF4G3, LOC646934, OR2F2, B3GALT5,
OR7C1, ATPAF2, LCOR, SLC4A5, HS6ST1, NPY6RP, TEX14, RRBP1, KIF17, AAGAB, SUPT7L, GCKR, ASH2L, GLRA1, FGF16, CARD14, ADRA1A, TXNRD2, PKM, POU6F2, ABRAXAS2, ARFIP1, LINC02249, TRPC5, OR3A3,
CEP15, PHF8, GH2, LINC01587, NRP2, H4C7, SCLY, ACR, OR1G1, HFE, TGFBRAP1, GARNL3, PIN1P1, KLHL1, CPS1-IT1, OGFOD2, SLC9A1, A4GNT, KLHL29, LALBA, CNNM2, RPL22, SP3P, ROBO4, SLC2A11,
PLAAT2, PHF20, RFX1, CDK13, TAS2R4, PIK3C2G, CADM4, RORC, OR7A5, BAHD1, RAB14, USP53, PRDM2, SDK2, IL16, CPEB3, BBS9, CTH, FETUB, EPB41L5, GNPDA1, SNRNP70, LOC440792, SHCBP1L, GIPR

Down-regulated or lower (300):
ACOXL, ACTR5, ADAMTS8, AKIRIN2-AS1, ALDOAP2, ALKBH4, ALOX12B, ALOXE3, AMELX, ANKRD53, ANKS1B, AP4E1, AP4M1, ARHGAP33, ASB7, ASIC2, ATAD5, BAIAP2L2, BMP8B, BRSK2, C13ORF41, CABP5, CAMSAP1, CARD10, CATR1,
CCDC144A, CCDC33, CCDC57, CD40LG, CD5, CDK3, CDK5RAP2, CDKL5, CELA2B, CELA3B, CFAP68, CFAP74, CGREF1, CHAT, CHRNB3, CLCN1, CLPS, CNGB1, CNGB3, CNKSR2, CNR2, CNTN5, CNTNAP3B, COPB2, CPNE7,
CRHR1, CRX, CRYBA1, CTRL, CYP2R1, CYSLTR1, DCLK2, DDR1-DT, DHPS, DKFZP547G183, DLL3, DSTNP2, DUS1L, E2F2, ELP6, ERC2-IT1, EXOC6B, FAAP100, FABP2, FAM182B, FAM186A, FAM224A, FAM66D, FBXO22, FBXO4,
FBXW10B, FGF5, FGF6, FLJ22184, FN3K, FOXN1, FSTL4, FZD9, GABPA, GAS8-AS1, GBX2, GLRA3, GP5, GPR50, GPR85, GPS1, GRID2, GSK3A, GSN-AS1, GUCY1B2, H1-10, H2BC11, H4C13, H4C6, HCRTR1,
HDAC2, HEXA-AS1, HGC6.3, HLA-DQB2, HNRNPA3P1, HOXD9, HRH3, HTR4, ICAM5, ICOSLG, ID2B, IFNA6, IGHV5-78, IGLV6-57, IL17A, IL37, IMPG2, INSL5, IQSEC2, ITFG2, KATNA1, KCNAB3, KCNH1, KCNH6, KCNK7,
KCNQ4, KCNV2, KIAA0319, KIF24, KIR2DS1, KIR2DS4, KRT19P2, KRT35, KRT83, KRT9, KRTAP1-3, KRTAP4-7, LCMT2, LIM2, LINC00328, LINC01711, LMAN1L, LOC100131298, LOC100131825, LOC100508797, LOC157627, LOC57399, LOC644450, LOC730227, LPAR2,
LRRC37BP1, MAP4K5, MAPK11, MAST2, MEA1, MECP2, MIER2, MMP24, MNX1, MRE11, MTFR1, MTOR, MYEF2, NAA50, NAG18, NCAPH2, NEU2, NF1, NHLH1, NOL10, NOL12, NPHP1, NPTXR, NRL, NUDT7,
NUP88, OGFOD3, OPRK1, OR2J2, OR3A1, OR7E24, P2RX2, PABPC1, PBOV1, PCDHA6, PCDHB1, PCDHGA1, PDAP1, PDE11A, PDE3B, PDGFB, PFN1, PHAF1, PHLDA2, PHTF2, PKD1L1-AS1, PLA2G2E, PLEKHG3, PODXL2, POLDIP2,
POLG, POLR3F, POU6F1, PPARD, PPEF2, PPP4R4, PRIM2, PRKAA2, PRO2012, PRR34, PRSS1, PRSS23, PSTPIP1, RAD52, RASAL2, RBBP5, RDH8, RGSL1, RHO, RIC3, RIMS2, RIN1, RIPPLY3, RLBP1, RPL24,
RPL29, RPL7, RPS3A, RPS7, RRH, RTEL1, RUNX2, S100A5, SBF1, SCN8A, SCNN1D, SH3BP2, SHANK1, SIGLEC7, SLC1A7, SLC30A5, SLC39A9, SLC49A3, SMAD5-AS1, SMOX, SOX14, SPACA1, SPAM1, SPDEF, SPI1,
SPIN2A, SRCAP, SRGAP2, SSX7, ST8SIA3, STRN3, SYT5, TAS2R8, TAS2R9, TBC1D29P, TCP10L3, THAP3, TLE6, TLK1, TMEM212, TMX4, TNFRSF4, TPI1, TPT1P8, TRBC2, TRIM10, TRMT9B, TRNAU1AP, TRPA1, TTTY2,
UBXN1, UNC13A, UNC93A, USH2A, USP27X, USP49, UTF1, VENTX, VEZT, VPS50, VPS51, VPS53, WDR76, WNT2B, WNT8B, XIAP, YIF1B, YOD1, ZC3H7B, ZFP64, ZNF154, ZNF157, ZNF208, ZNF355P, ZNF821
